Organism: Homo sapiens
Source: Harmonizome dataset LINCS L1000 CMAP Chemical Perturbation Consensus Signatures
Set type: small molecule perturbation
Association: gene-small molecule associations by differential expression of gene following small molecule perturbation
Measurement: gene expression by L1000 assay

Increased expression (180):
CDC42EP4 RASSF7 ZDHHC8BP PGLS PRMT2IP PLEKHF1 CAVIN3 KCNK15 LGALS3BP IL15 RFXANK LILRA1 EPHB6 MSLN CC2D1A BCAT2 PNPO SOX12 BAZ2A KIF1C PELP1 OSR2 IFI35 COL7A1 PNPLA6
PPP2R3B HCFC1R1 CDKN2A DPEP3 APEH LMCD1 VWA1 MYO3A ZNF79 DDRGK1 CTDSP1 PTPRU P3H1 TMEM74B THSD4 APOA4 FLT3LG VGLL3 TNK2 CCDC22 TMPRSS4 CTSF EXTL3 SMG5 SLC16A5
CARM1 MAZ GSDMD CD151 FNDC11 POLL CD226 ELF4 SIX1 P2RX3 DAG1 DOK4 MYO9B PKN1 AMDHD2 S1PR4 DPP4 GALNT6 WIZ IL20RA FCHO1 SST KLK2 SPON2 MRC2
XYLT2 PTGER2 OAS3 PGGHG HTR3A TPRA1 HOXC13 GFER SPON1 ITGB8 GUCY2C LRFN3 F10 ARL4D RBCK1 AKR1C1 MAP4K2 IL9 AKR1C2 SPAG8 OXT SH3BP2 HIF1AN FGF18 P3H4
CENPB SLCO3A1 NBL1 CRYBG1 ADGRG1 OR10H1 WNT2B ZNF358 TJP3 GAB2 CBLC TTLL5 NOD2 NECAB3 CARD10 KLK8 ZNF185 NECTIN1 CCNE1 MVP LOXL1 PSMF1 SIGMAR1 NTHL1 ITPR2
PTPRG TEAD4 RSF1 APOA1 IFNAR2 ZNF217 CUEDC2 PDGFRB BST2 RPL39L XAB2 SEZ6L2 RLN2 CNOT3 CPTP SH3BP4 HSPG2 CFTR SMAD6 LTBP4 F7 GALT RRAS2 PKNOX2 AP2B1
PCDH1 RARRES2 ADAM3A AOPEP SHARPIN SMARCAL1 PRKCA FANCE MYLK3 KDM5C GAA PXN TBX6 AKR1C3 SP140 CPLANE1 ADRA2C TNNT1 RLN1 EGLN3 ELF3 MAP4 IFT140 GBF1 ARAP1
ZNF444 IQSEC3 POPDC3 POLR2E RARG

Decreased expression (164):
MSRA, LGMN, ADGRA3, MMP8, HAO2, MS4A3, SLC12A3, DEFA4, MCTP1, BPI, ARSB, CEACAM8, E2F6, CAMP, CACYBP, MS4A4A, NPL, CTSG, YRDC, FCGRT, SLC25A40, PGLYRP1, STRAP, HOXA5, DBF4,
PROZ, CHMP3, RCHY1, NRN1, CRYAA, ADAT1, USPL1, UAP1, SERPINB10, ZER1, MS4A6A, CLIC2, DDAH1, HHEX, PTP4A1, MYLIP, RNASE3, ALDH8A1, FOLR2, NPHS2, TRAF6, CUBN, TEX15, PTH1R, TCN2,
SLC22A6, AP1AR, CA8, FBXO5, CD83, SHTN1, LRRC8B, NECAP1, UBA5, TSPAN13, EIPR1, SLC13A3, CYP4A11, CPM, ODC1, TGFA, SPP1, TMEM243, RPS6KB1, SLA, FGF1, MTHFD2L, RNF138, MIS12, CD163,
A2M, ENOSF1, LITAF, SMAD5, CCNE2, PAH, EIF2AK3, USP14, BCAS2, CACNA1H, UMOD, ZNF75D, CCL14, RGL1, PLOD2, ELANE, FPR3, TRMT2B, MARCHF7, DHFR, MAN1A2, TACC1, ARL2BP, DPP6, PLPBP,
COQ10B, SLC25A36, BTN2A2, CEBPD, C1orf54, PTPRO, MAPRE1, PJA2, SPRING1, USP29, XPNPEP3, PLD1, EPX, RAD51AP1, FRYL, G3BP2, BMP8A, HOXA4, MGAT4A, SOD2, KRT10, KANSL2, GGH, PFKFB2, PIK3C2G,
PRG2, CDC6, LTF, GPHN, DNAJC9, TWF1, MAOA, FGF9, DDX18, PRPS1, MAPK10, ADORA3, MOCS2, CCDC15, SLC17A5, HMGN1, RPS15, AKIRIN1, RMC1, HMGA2, CAPN7, PDE8B, ATG12, STK32B, AMD1,
HIPK3, GPN1, TNFSF18, USO1, GALNT12, SLCO2B1, CLDN7, AFF4, GBA3, TBC1D15, POLE3, MERTK, PSMD6, AZU1

Gene set: BRD-A19962819
